Gene set: Berberine (chloride hydrate)_SNU-1
Species: Homo sapiens
Database: Harmonizome dataset Tahoe Therapeutics Tahoe 100M Perturbation Atlas
Description: Berberine (chloride hydrate) perturbation in SNU-1 cell line (Tahoe Therapeutics)
Set type: drug perturbation
Association: gene-drug perturbation associations by differential expression of gene following drug perturbation
Measurement: gene expression by RNA-seq

Increased expression (100):
ERO1A, HSPA5, NAMPT, ZNF292, GOLGA4, ITGB1, RBM39, KMT2E, HSP90B1, TFG, KDM3A, DSCAM, QKI, UBA6, RNF145, TXNIP, NBAS, RLF, RBPJ, PPP2R2A, ZFAND3, CCNL1, VMP1, SRP54, NUP58,
TPR, ADAM9, ZFC3H1, UBR5, RTN4, COG5, NPM1, WSB1, EXT1, TRA2A, BTAF1, MAP4K5, PPP1R15A, FXR1, AKAP9, CDC73, USP3, CHD1, GARS1, ELOVL5, MKLN1, FBXO11, MORF4L2, PICALM, FAM13A,
TAX1BP1, NCKAP1, ELP2, WAC, ADAM17, ARID4B, MMAB, PJA2, PRRC2C, LUC7L3, P4HA1, EGLN1, TBC1D15, NEK7, PTK2, CTNNB1, CASC3, RNMT, RPS6KC1, RSRC2, DDIT4, HSP90AB1, TMF1, MDM2, SLMAP,
DENND4A, TBK1, SPAG9, PNISR, HIF1A, RB1CC1, P4HB, RAB18, KDM4C, SFXN1, ATOSA, TOP2B, PTBP2, KMT2C, GPBP1, TAF1D, HELZ, PPFIBP1, CNNM2, KLHL24, PPP1CB, OGA, MON2, EIF4A2, XPO1

Decreased expression (100):
- GAPDH (glyceraldehyde-3-phosphate dehydrogenase)
- PDE4B (phosphodiesterase 4B)
- VCL (vinculin)
- B3GALT1 (beta-1,3-galactosyltransferase 1)
- RBMS3 (RNA binding motif single stranded interacting protein 3)
- PTMA (prothymosin alpha)
- CPED1 (cadherin like and PC-esterase domain containing 1)
- PDE4D (phosphodiesterase 4D)
- FOXP1 (forkhead box P1)
- BMP10 (bone morphogenetic protein 10)
- EGFR (epidermal growth factor receptor)
- SOX6 (SRY-box transcription factor 6)
- TPT1 (tumor protein, translationally-controlled 1)
- NBEA (neurobeachin)
- IMMP2L (inner mitochondrial membrane peptidase subunit 2)
- DLG1 (discs large MAGUK scaffold protein 1)
- CCND1 (cyclin D1)
- AHNAK (AHNAK nucleoprotein)
- INPP4B (inositol polyphosphate-4-phosphatase type II B)
- GLI3 (GLI family zinc finger 3)
- SCD (stearoyl-CoA desaturase)
- NFAT5 (nuclear factor of activated T cells 5)
- CAMKMT (calmodulin-lysine N-methyltransferase)
- ACTG1 (actin gamma 1)
- TTC28 (tetratricopeptide repeat domain 28)
- NPAS2 (neuronal PAS domain protein 2)
- CACNB4 (calcium voltage-gated channel auxiliary subunit beta 4)
- TJP1 (tight junction protein 1)
- TNFRSF11B (TNF receptor superfamily member 11b)
- DPYD (dihydropyrimidine dehydrogenase)
- GLI2 (GLI family zinc finger 2)
- EFNA5 (ephrin A5)
- PKM (pyruvate kinase M1/2)
- RPS8 (ribosomal protein S8)
- ENOX1 (ecto-NOX disulfide-thiol exchanger 1)
- RPLP0 (ribosomal protein lateral stalk subunit P0)
- CALM2 (calmodulin 2)
- RPL34 (ribosomal protein L34)
- RPL35A (ribosomal protein L35a)
- HDAC9 (histone deacetylase 9)
- DUSP4 (dual specificity phosphatase 4)
- MKI67 (marker of proliferation Ki-67)
- RPL12 (ribosomal protein L12)
- RPS13 (ribosomal protein S13)
- ENO1 (enolase 1)
- GSE1 (Gse1 coiled-coil protein)
- CYB5B (cytochrome b5 type B)
- HSPB1 (heat shock protein family B (small) member 1)
- RPS21 (ribosomal protein S21)
- EBNA1BP2 (EBNA1 binding protein 2)
- LPP (LIM domain containing preferred translocation partner in lipoma)
- MTHFD1L (methylenetetrahydrofolate dehydrogenase (NADP+ dependent) 1 like)
- RPS23 (ribosomal protein S23)
- S100A4 (S100 calcium binding protein A4)
- RPLP2 (ribosomal protein lateral stalk subunit P2)
- ZMYND8 (zinc finger MYND-type containing 8)
- NFE2L2 (NFE2 like bZIP transcription factor 2)
- PRUNE2 (prune homolog 2 with BCH domain)
- CRPPA (CDP-L-ribitol pyrophosphorylase A)
- DIAPH3 (diaphanous related formin 3)
- MYO5C (myosin VC)
- RPL26 (ribosomal protein L26)
- ZEB1 (zinc finger E-box binding homeobox 1)
- CUX1 (cut like homeobox 1)
- RPS6 (ribosomal protein S6)
- EEF2 (eukaryotic translation elongation factor 2)
- RPLP1 (ribosomal protein lateral stalk subunit P1)
- CITED2 (Cbp/p300 interacting transactivator with ED-rich tail 2)
- RPL11 (ribosomal protein L11)
- ARL4C (ARF like GTPase 4C)
- TCF7L2 (transcription factor 7 like 2)
- SPATS2L (spermatogenesis associated serine rich 2 like)
- TM4SF1 (transmembrane 4 L six family member 1)
- PDGFC (platelet derived growth factor C)
- SEMA3A (semaphorin 3A)
- ZNF438 (zinc finger protein 438)
- RFC3 (replication factor C subunit 3)
- GALNT5 (polypeptide N-acetylgalactosaminyltransferase 5)
- PYGB (glycogen phosphorylase B)
- NFIA (nuclear factor I A)
- LOC102724023 (glutamine amidotransferase class 1 domain containing 3B)
- UNC13A (unc-13 homolog A)
- RPS24 (ribosomal protein S24)
- GCNT1 (glucosaminyl (N-acetyl) transferase 1)
- SLC1A3 (solute carrier family 1 member 3)
- RPL7A (ribosomal protein L7a)
- RPL19 (ribosomal protein L19)
- FLNB (filamin B)
- RPS25 (ribosomal protein S25)
- SPRY4 (sprouty RTK signaling antagonist 4)
- SDK1 (sidekick cell adhesion molecule 1)
- TAS2R14 (taste 2 receptor member 14)
- TPI1 (triosephosphate isomerase 1)
- GPHN (gephyrin)
- S100A9 (S100 calcium binding protein A9)
- RPL9 (ribosomal protein L9)
- NUCKS1 (nuclear casein kinase and cyclin dependent kinase substrate 1)
- FUS (FUS DNA/RNA binding protein)
- SHC1 (SHC adaptor protein 1)
- PFN1 (profilin 1)
